Organism: Homo sapiens
Source: Harmonizome dataset Tahoe Therapeutics Tahoe 100M Perturbation Atlas
Set type: drug perturbation
Association: gene-drug perturbation associations by differential expression of gene following drug perturbation
Measurement: gene expression by RNA-seq

Increased expression (100):
- HSP90AA1 (heat shock protein 90 alpha family class A member 1)
- SLIT2 (slit guidance ligand 2)
- TENM3 (teneurin transmembrane protein 3)
- HSP90AB1 (heat shock protein 90 alpha family class B member 1)
- ENO1 (enolase 1)
- NEBL (nebulette)
- EEF2 (eukaryotic translation elongation factor 2)
- ZNF608 (zinc finger protein 608)
- SET (SET nuclear proto-oncogene)
- HSP90B1 (heat shock protein 90 beta family member 1)
- LDHA (lactate dehydrogenase A)
- ERBB4 (erb-b2 receptor tyrosine kinase 4)
- NR4A3 (nuclear receptor subfamily 4 group A member 3)
- RPS12 (ribosomal protein S12)
- DST (dystonin)
- HNRNPA2B1 (heterogeneous nuclear ribonucleoprotein A2/B1)
- HNRNPA1 (heterogeneous nuclear ribonucleoprotein A1)
- ATP11A (ATPase phospholipid transporting 11A)
- COL5A2 (collagen type V alpha 2 chain)
- RPL11 (ribosomal protein L11)
- SRRM2 (serine/arginine repetitive matrix 2)
- PABPC1 (poly(A) binding protein cytoplasmic 1)
- RPS8 (ribosomal protein S8)
- USP9X (ubiquitin specific peptidase 9 X-linked)
- HSPD1 (heat shock protein family D (Hsp60) member 1)
- PDE4D (phosphodiesterase 4D)
- KTN1 (kinectin 1)
- CENPF (centromere protein F)
- VCL (vinculin)
- STAT1 (signal transducer and activator of transcription 1)
- CTNNA2 (catenin alpha 2)
- NPM1 (nucleophosmin 1)
- VMP1 (vacuole membrane protein 1)
- MKI67 (marker of proliferation Ki-67)
- HNRNPU (heterogeneous nuclear ribonucleoprotein U)
- IMMP2L (inner mitochondrial membrane peptidase subunit 2)
- DNAJC5 (DnaJ heat shock protein family (Hsp40) member C5)
- RPL17-C18orf32 (RPL17-C18orf32 readthrough)
- WLS (Wnt ligand secretion mediator)
- UBR4 (ubiquitin protein ligase E3 component n-recognin 4)
- RAD51B (RAD51 paralog B)
- RPL37A (ribosomal protein L37a)
- HSPA8 (heat shock protein family A (Hsp70) member 8)
- RERE (arginine-glutamic acid dipeptide repeats)
- LOC112694756 (uncharaterized LOC112694756)
- NAP1L1 (nucleosome assembly protein 1 like 1)
- NRDC (nardilysin convertase)
- AGAP1 (ArfGAP with GTPase domain, ankyrin repeat and PH domain 1)
- BNC2 (basonuclin zinc finger protein 2)
- MCTP1 (multiple C2 and transmembrane domain containing 1)
- EEF1A1 (eukaryotic translation elongation factor 1 alpha 1)
- EIF4G3 (eukaryotic translation initiation factor 4 gamma 3)
- RCC1 (regulator of chromosome condensation 1)
- BNIP3 (BCL2 interacting protein 3)
- EIF4G2 (eukaryotic translation initiation factor 4 gamma 2)
- RPL7 (ribosomal protein L7)
- GAPDH (glyceraldehyde-3-phosphate dehydrogenase)
- PCBP2 (poly(rC) binding protein 2)
- RPL26 (ribosomal protein L26)
- NR5A2 (nuclear receptor subfamily 5 group A member 2)
- RPLP1 (ribosomal protein lateral stalk subunit P1)
- PCNX4 (pecanex 4)
- YBX1 (Y-box binding protein 1)
- PRKDC (protein kinase, DNA-activated, catalytic subunit)
- PRICKLE1 (prickle planar cell polarity protein 1)
- MLIP (muscular LMNA interacting protein)
- RPL3 (ribosomal protein L3)
- OSBPL10 (oxysterol binding protein like 10)
- TOP2A (DNA topoisomerase II alpha)
- RPS6 (ribosomal protein S6)
- RPL23 (ribosomal protein L23)
- RACK1 (receptor for activated C kinase 1)
- RPL30 (ribosomal protein L30)
- ADGRG6 (adhesion G protein-coupled receptor G6)
- RPS2 (ribosomal protein S2)
- RPL31 (ribosomal protein L31)
- RBFOX2 (RNA binding fox-1 homolog 2)
- EXT1 (exostosin glycosyltransferase 1)
- SIK2 (salt inducible kinase 2)
- EEF1G (eukaryotic translation elongation factor 1 gamma)
- SFPQ (splicing factor proline and glutamine rich)
- RIGI (RNA sensor RIG-I)
- MCL1 (MCL1 apoptosis regulator, BCL2 family member)
- RPL37 (ribosomal protein L37)
- IPO7 (importin 7)
- PITPNC1 (phosphatidylinositol transfer protein cytoplasmic 1)
- SIK3 (SIK family kinase 3)
- JUN (Jun proto-oncogene, AP-1 transcription factor subunit)
- RPS17 (ribosomal protein S17)
- MLLT10 (MLLT10 histone lysine methyltransferase DOT1L cofactor)
- N4BP2L2 (NEDD4 binding protein 2 like 2)
- SPTBN1 (spectrin beta, non-erythrocytic 1)
- EIF4G1 (eukaryotic translation initiation factor 4 gamma 1)
- EIF2AK2 (eukaryotic translation initiation factor 2 alpha kinase 2)
- SOX5 (SRY-box transcription factor 5)
- PGK1 (phosphoglycerate kinase 1)
- PDIA3 (protein disulfide isomerase family A member 3)
- BNIP3L (BCL2 interacting protein 3 like)
- RPS4X (ribosomal protein S4 X-linked)
- BPTF (bromodomain PHD finger transcription factor)

Decreased expression (100):
KDM3A, APBB2, WDR45B, ZNF292, ALDH7A1, ZFP36L1, MARCHF6, BRWD3, TAF1D, SLF1, KDM5B, PRKRIP1, PALS2, SSBP2, PIK3C2A, PDK3, ATRN, RNF145, MYL12B, TM9SF3, MAP3K14, USP3, RAP1B, PDS5B, RNMT,
PNISR, DNAJC1, AKT3, QKI, OGA, NAMPT, PPP3R1, BRWD1, MAP4K5, LYPLA1, RBPJ, H1-0, RNF130, DHX9, ARID4B, ACSL3, NUCKS1, TMEM263, LPIN2, FOXK2, CD2AP, RBM27, LUC7L, ZC3H15, SLC25A36,
ANAPC5, ZFAND6, PPP2CA, MIMS1, RHEB, FAM222B, PAN3, PFKFB4, TDRP, EIF4A1, PGAP1, ZDHHC20, MIS18BP1, RTN4, ANKRD28, SOX2, SLC7A1, ADAM17, SREBF2, YAF2, SREK1, STAU1, CAMKMT, ANXA2, HSPA5,
HILPDA, XPO4, MYL12A, POM121, PTBP2, ORC4, SRPK2, CTDSPL2, KDM6A, NR2F2, CTTNBP2NL, HACE1, CDCA2, MEF2A, DHX15, ARB2A, CSNK1E, CSNK1G3, TMEM87A, RBM39, PPM1B, CCNL1, HIBADH, LMAN1, LCORL

Set: Erdafitinib _C-33 A
Erdafitinib perturbation in C-33 A cell line (Tahoe Therapeutics)
